Organism: Homo sapiens
Source: Harmonizome dataset Tahoe Therapeutics Tahoe 100M Perturbation Atlas
Set type: drug perturbation
Association: gene-drug perturbation associations by differential expression of gene following drug perturbation
Measurement: gene expression by RNA-seq

Increased expression (100):
- SOD2 (superoxide dismutase 2)
- VEGFA (vascular endothelial growth factor A)
- NAV2 (neuron navigator 2)
- GBE1 (1,4-alpha-glucan branching enzyme 1)
- NAMPT (nicotinamide phosphoribosyltransferase)
- KCNMA1 (potassium calcium-activated channel subfamily M alpha 1)
- IGFN1 (immunoglobulin like and fibronectin type III domain containing 1)
- MSN (moesin)
- PDE10A (phosphodiesterase 10A)
- TRIO (trio Rho guanine nucleotide exchange factor)
- MYOF (myoferlin)
- FNIP1 (folliculin interacting protein 1)
- NDRG1 (N-myc downstream regulated 1)
- GRIN2A (glutamate ionotropic receptor NMDA type subunit 2A)
- SDK1 (sidekick cell adhesion molecule 1)
- CADM1 (cell adhesion molecule 1)
- P4HB (prolyl 4-hydroxylase subunit beta)
- EEF1A1 (eukaryotic translation elongation factor 1 alpha 1)
- UBA6 (ubiquitin like modifier activating enzyme 6)
- ELL2 (elongation factor for RNA polymerase II 2)
- BACE2 (beta-secretase 2)
- FNDC3B (fibronectin type III domain containing 3B)
- ARRDC3 (arrestin domain containing 3)
- YEATS2 (YEATS domain containing 2)
- FHIP1A (FHF complex subunit HOOK interacting protein 1A)
- ESYT2 (extended synaptotagmin 2)
- FMNL2 (formin like 2)
- ARF4 (ARF GTPase 4)
- AKT3 (AKT serine/threonine kinase 3)
- HIVEP2 (HIVEP zinc finger 2)
- ZMIZ1 (zinc finger MIZ-type containing 1)
- BHLHE40 (basic helix-loop-helix family member e40)
- PRELID2 (PRELI domain containing 2)
- DAB2 (DAB adaptor protein 2)
- CEP250 (centrosomal protein 250)
- FAM219A (family with sequence similarity 219 member A)
- JMJD1C (jumonji domain containing 1C)
- NOTCH2 (notch receptor 2)
- GOLGA4 (golgin A4)
- MMP12 (matrix metallopeptidase 12)
- ZNF292 (zinc finger protein 292)
- TIMP2 (TIMP metallopeptidase inhibitor 2)
- SEPTIN9 (septin 9)
- CDK19 (cyclin dependent kinase 19)
- ANKRD36 (ankyrin repeat domain 36)
- BCLAF1 (BCL2 associated transcription factor 1)
- CCNL1 (cyclin L1)
- COL8A1 (collagen type VIII alpha 1 chain)
- FAM13A (family with sequence similarity 13 member A)
- DTNA (dystrobrevin alpha)
- DOCK5 (dedicator of cytokinesis 5)
- PFKFB3 (6-phosphofructo-2-kinase/fructose-2,6-biphosphatase 3)
- PGM3 (phosphoglucomutase 3)
- NGLY1 (N-glycanase 1)
- ZNF654 (zinc finger protein 654)
- HELZ (helicase with zinc finger)
- AMPD3 (adenosine monophosphate deaminase 3)
- PHC3 (polyhomeotic homolog 3)
- ZNRF1 (zinc and ring finger 1)
- ADM (adrenomedullin)
- RUNX1 (RUNX family transcription factor 1)
- PCBP3 (poly(rC) binding protein 3)
- GPRC5A (G protein-coupled receptor class C group 5 member A)
- SPSB1 (splA/ryanodine receptor domain and SOCS box containing 1)
- ARFGEF3 (ARFGEF family member 3)
- PRKRIP1 (PRKR interacting protein 1)
- CREBRF (CREB3 regulatory factor)
- MXI1 (MAX interactor 1, dimerization protein)
- ZHX2 (zinc fingers and homeoboxes 2)
- MYH9 (myosin heavy chain 9)
- TPM3 (tropomyosin 3)
- VAC14 (VAC14 component of PIKFYVE complex)
- ATP13A3 (ATPase 13A3)
- FTH1 (ferritin heavy chain 1)
- KDM2A (lysine demethylase 2A)
- OGT (O-linked N-acetylglucosamine (GlcNAc) transferase)
- RB1CC1 (RB1 inducible coiled-coil 1)
- FRMPD4 (FERM and PDZ domain containing 4)
- MTR (5-methyltetrahydrofolate-homocysteine methyltransferase)
- PPARD (peroxisome proliferator activated receptor delta)
- MIDEAS (mitotic deacetylase associated SANT domain protein)
- ABTB3 (ankyrin repeat and BTB domain containing 3)
- EGLN1 (egl-9 family hypoxia inducible factor 1)
- HUWE1 (HECT, UBA and WWE domain containing E3 ubiquitin protein ligase 1)
- PIAS2 (protein inhibitor of activated STAT 2)
- FLNB (filamin B)
- TRPM7 (transient receptor potential cation channel subfamily M member 7)
- TENT5A (terminal nucleotidyltransferase 5A)
- VPS41 (VPS41 subunit of HOPS complex)
- KIRREL1 (kirre like nephrin family adhesion molecule 1)
- SMC5 (structural maintenance of chromosomes 5)
- EPHA6 (EPH receptor A6)
- AXL (AXL receptor tyrosine kinase)
- FBXL4 (F-box and leucine rich repeat protein 4)
- STAT3 (signal transducer and activator of transcription 3)
- PDK3 (pyruvate dehydrogenase kinase 3)
- CD109 (CD109 molecule)
- RPL3 (ribosomal protein L3)
- FYN (FYN proto-oncogene, Src family tyrosine kinase)
- C1D (C1D nuclear receptor corepressor)

Decreased expression (100):
VIM, GAPDH, HLA-B, MARCKS, BICC1, GLIS3, TMSB10, FTL, TPT1, VCL, IER3, FRMD4A, DCBLD2, EXT1, RPS6, FN1, B2M, IQCJ-SCHIP1, MT2A, HSP90B1, PGK1, RPS24, ANXA2, EIF1, NAP1L1,
ZFAND3, HMGA2, RPLP1, RPL23, HLA-A, RPS8, AHNAK, THBS1, RPS12, HLA-E, RPL19, IFIT3, PTMA, RPLP2, RPL35A, RPL12, IGFBP3, SLC38A2, RPS3, SLC38A1, RPL37A, HSPA5, QKI, KYNU, NABP1,
RPS4X, RPL26, RPL36A, LOC112694756, ACTG1, PALLD, SERPINE1, RPL11, PTPRK, LDHA, RIGI, RPL32, NHS, RPS19, ITGA3, GNAS, SMAD3, RPL36, IFITM3, PALM2AKAP2, RPL31, RACK1, TGFBI, HSP90AA1, PAPPA,
RPS23, WSB1, TUBB, HDAC9, PNRC1, AKAP12, PHLDB2, DEK, NAV1, IFIT2, IGFBP7, RPS14, COL6A3, ZBTB38, EGR1, SMURF2, PARP14, DST, RPS27A, COL1A2, RPS13, CANX, RNF213, NCOA7, IFI16

Gene set: Aspirin_SNU-423
Aspirin perturbation in SNU-423 cell line (Tahoe Therapeutics)
